# Mouse brown fat 5 months vs 24 months GSE25325 aging:286

Organism: Mus musculus
Source: Enrichr library Aging Perturbations from GEO
Set type: genes differentially expressed between older and younger samples
Resource: http://www.ncbi.nlm.nih.gov/geo/

Up-regulated or higher (319):
Gpd1, Acsl1, Adissp, Dazap2, Ech1, Acss2, Mrpl52, 2300009A05Rik, Hspe1, Aip, Ahcyl1, Ube2e2, Wbp2, Dld, Cidec, Cd59a, Ghitm, Mid1ip1, Cs, Tle5, Lpin1, Rhob, Gpi1, Adipoq, Mfge8,
Cox19, Ginm1, Cebpb, Letmd1, Ralbp1, Atp5f1c, Isca1, Nudt18, Hibadh, Cox6c, Mrpl20, Coa5, Tax1bp1, Acadvl, Prdx5, Cdo1, Atp5pd, Cyb5a, Sdhc, Cops9, Sqstm1, Aldoa, Pdha1, Ndufs4, Plin4,
Eif1, Gapdh, Ubxn1, Gpd2, Adipor1, Aco2, Mlxipl, Paip2, Psmd1, Mocs2, Atp5f1a, Ucp1, Elob, Prkaca, Ogdh, Etfa, Hspb8, Rpl41, Mdh2, Chchd7, H2bc4, Reep5, Tmem184b, Atp1b3, Sif1,
Pmpcb, Ndufs2, Akr1b10, Lgals1, Ctnna1, Agl, Iscu, Acot13, Cdk16, Mrps24, Tgm2, Dlst, G6pdx, Ndufb5, Hadhb, Aldh6a1, Zfand3, Cd164, Bbln, Glrx5, Dbi, Ptms, Ndufb9, Sema4a, Pgm2,
Psme3, Fabp4, Gja1, Ifitm3, Psmc2, Angptl8, Snx10, Hspa8, Ndufa1, Ndufv2, Cycs, Atf5, Mrps7, Prelp, Hba-a1, Serinc1, Mgst2, Hspd1, Cyp27a1, Irgm1, Cyc1, Alas2, Parm1, Tmem254, Slc25a39,
Ubl3, Med10, Tmem256, D030063E12, Hoxc6, Btbd1, mt-Nd4l, Cers2, Fabp3, Acadsb, Mgll, Elovl5, Mrps6, Ttc7b, Wwc2, Mib2, Itprid2, Ak3, Ube4b, Afg1l, Npc2, Ctsb, Ndufb10, Pi4ka, S100a11,
Ptprb, Sort1, Mrpl50, Mien1, Mrpl10, Hint2, Ormdl3, Ptp4a1, Sbk1, Get3, Ndufs7, Uqcrc1, Myh1, Sdhd, Rps2, Higd2a, Mknk2, Capns1, Prelid3b, Bcl6, Polr2l, Ftl1, Kcnb1, Psap, Aldh1a7,
Sec13, Slc25a1, Idh2, Fkbp8, Hsd11b1, Spg7, Fh1, Lgals3bp, mt-Atp6, Uqcrc2, Slc25a5, Ubg, Cav1, Anxa6, Rnf187, Phlda3, Fkbp1a, Fars2, Mrpl30, Comt, Gpx3, Nfe2l1, Sdr39u1, Pfkl, Psmd13,
Tmem200b, Neat1, Dhx32, mt-Co2, Slc6a6, Ppp1r3c, Hsd17b4, Ccdc3, Uba6, Aacs, Pnpla3, 2610016A17Rik, Tecr, mt-Cytb, H6pd, Tmem120b, Gm14964, Atp5f1b, Cpt1b, Mrps35, Coq2, Depp1, Agpat2, A130038J17Rik, Deptor,
Hbb-bs, Bckdha, Bkgd, Timm17a, mt-Nd1, Pgp, Dtnbp1, Grina, Ndufa13, Cd81, Acsl5, Abhd17a, Selenow, Eci1, Pccb, Ndufb3, Cpt2, Rragc, Lep, Ube3b, Rps12-ps24, Serpinh1, Csde1, Gpx4, C8b,
Ndufa10, Acly, Tax1bp3, Col4a1, Kcnk3, Edf1, Amy2a5, Nupr1, Dynlt3, Uqcc2, Ppargc1b, Mtres1, Prxl2a, Pkm, Cox7b, Atp6v1e1, Dgat2, Amotl1, Dusp1, Mrps18c, Ndn, Sec61g, Stimate, Bhlhe40, Acot11,
Vegfb, Tmem45b, Anxa5, Ldha, Pygl, Immt, Ndufb4, Hbb-bt, Cyb5b, Rps27l, H1f2, Ppa1, Bag3, Ywhab, Gnai2, Egr1, Ndufs8, Trappc4, Sem1, Ppp1r3b, Tmem79, Acsf3, Ptpn11, Ckb, Idh3a,
Plin2, Atxn2, Etfrf1, Eci2, Eno1, Pcyox1, Slc24a3, Eno1b, Immp2l, Mmd, Srr, Gldn, Anxa2, Mlf2, Acer2, Nudt4, Tomm6, Elovl6, Me1

Down-regulated or lower (281):
Ckm, Bscl2, Atp6v0e, Fth1, Chchd10, H2-Ab1, Acaa1a, Hnrnpc, Ubl5, Atraid, Rplp1, Myl3, Atox1, Pdk4, Zyx, Erdr1x, Cox5b, Dok3, Cd79b, Rpl24, Rps5, Use1, H2az1, Myl2, Zfyve21,
Atp5mj, Ndufa5, Atp2a2, Laptm5, Atp5mc3, Rnaset2b, Rpl27, Suclg1, G0s2, Rps8, H2ac7, Pi16, Hnrnpm, Chst1, Rps29, Tmsb4x, Imp3, Rpl9, Pla2g15, Pttg1ip, Mrps17, Fcmr, Slc1a3, Btf3, Gm6548,
Tnnt3, Chpt1, Lyz1, Aatk, Pnpla2, Supt4b, Lpl, Rpl36al, Cox6a1, Ly6c1, Atp5pf, Eif3f, Sh3bgrl3, Tnni2, Lyz2, Ly6a, Etfb, Clstn3, Rpl3, Acadm, Acaa1b, Hrc, Coxfa4, Lncbate10, Npm3-ps1,
Coro1a, H2ac13, S100a1, Uba52, Serpina3n, Ypel3, Xbp1, Ces1d, Scamp2, Mybpc2, Ndufa3, Rn18s, CCL21C, Gfus, Cidea, Cdkn1c, Ndufs3, Psmb1, Serp1, Rpl34, Rps10, Tpm2, Mzb1, Mb, Vdac3,
Lrg1, Ahnak, Fbxw5, Gstz1, mt-Nd4, Pik3r1, H19, Pfdn5, Srsf5, Rnu6, Rap1b, Adss1, Gatd3a, Rps6, Ckmt2, Rpl32, Pdia3, Tfrc, Serpina3g, Laptm4a, Rpl3l, H2-Eb1, Rps9, Lypla2, Ccl21a,
Asb2, Rpl26, Cryab, Mylpf, Ssr2, Mt1, Apmap, Tcap, Cox4i1, Cfd, Ndufc2, Tpm3, Ampd1, Cxcl13, Myl1, Atp2a1, Nnmt, Atad3a, Gpat4, Ccs, Mgst1, Cytip, Psmd4, Rps13, Ca3,
Cyp2e1, Cox7a2l, Rpl37, Thrsp, Rps14, Cox6a2, Rpl31, H2ac10, Tnnc1, Rps4x, Glycam1, Prdx3, Btg1, Ccl5, Hint1, Smdt1, Itpk1, Gm6988, Shisa5, Rpl38, Rps15, Perm1, Hspb6, Clec2d, Rplp2,
Uqcr10, Rps7, Pvalb, Fcgrt, Maf1, Cish, Rps3, Rpl29, Pgam2, C3, Fhl1, Arl6ip5, Scd1, Erp29, Mrpl12, Actn2, Apoc1, Pank1, Rpl23, Acta1, Eef1g, Orm1, Sfxn1, Cfp, Eif4ebp1,
Ppia, Phf5a, Rps12, Ifi27l2a, H2ac20, Ndufv1, Decr1, Uqcrh, Tubb5, Cd209b, Atp5po, Tmem147, H2-Aa, Cd52, Rpl10a, Slpi, Ndufa11, Gimap6, Snrpd1, Gpx8, Cd74, Ppp1r1a, Idh3g, HIST1H2AP, Tnnc2,
Trf, Il4i1, Nme2, Tomm7, Cyba, Atp5mg, Plgrkt, Ccl19, Rpl27a, Rpl12, Gm12816, Retsat, LOC100041504, Eno3, Actb, Nrep, Ubb-ps, Aqp1, Cd274, Ndufa2, Rps11, Ldb1, Atp1a2, Rpl35, Hacd3,
Tnnt1, Hp1bp3, Sell, Rpl39, Rps16, Myoz1, Acaa2, Ppp1r18, Arln, Slc25a20, Rps21, Rps19, Mrpl2, Ndufa6, Ubb, D8Ertd738e, H3f3a, Atp6ap1, Prkd2, Cox7a1, Nedd8, Mrpl42, Cox8b, Cotl1, Sumo2,
Arpc3, Eef1a1, Atp5pb, Rpl18, Mrps16, Rps26

Study: GSE25325
